# CPC015 A375 6H-mitomycin c-10.0

Organism: Homo sapiens
Source: Enrichr library LINCS L1000 Chem Pert
Set type: genes differentially expressed after treatment with a drug or compound
Resource: https://clue.io/

Up-regulated or higher (107):
ALPK1 CHAT CHMP4A HADHB NRG1 UBE2C DGCR11 POLD4 CEP83 LST1 HLF ELAVL2 PTK2B ELAC2 DDX49 CALU CCL25 HRC TGFB2 UBQLN2 BFSP2 AOC2 P4HTM ADCY2 CDC45
DDB2 CARMIL1 CCDC93 ARL4A AURKA GYS1 HOMER2 TCERG1 CUL5 BCLAF1 ESR1 ARL6IP4 PMM2 ALG12 STXBP1 C11orf71 CPNE6 GABRP DDIT4 UTP14A EED ARID5B EGFR CBLL1 ANO10
FEV GAA PRCP DYNLL1 PPP1R17 ZNF512B CLEC16A ZNF148 DNAAF2 AP2S1 ASRGL1 NR1H2 BGN KCNJ12 DICER1 ATRX C2orf72 IGFBP3 TIMM9 MPC2 HSPH1 DGCR6L HFE ADAMTS7 CYP1A2
STAT3 ASB4 MTERF3 HEMK1 KAZN FAM163A ENC1 CCR9 CCDC59 ANXA11 SHB ASGR1 IGHM ADH5 NOSIP FOXC2 CEP164 CCDC177 COIL C6orf62 ARG2 CNOT8 GNL3L B4GALT1 TERF2IP
DDX18 CDK18 HYMAI CACTIN APOE CCNF DAP

Down-regulated or lower (100):
- ABCA6 (ATP binding cassette subfamily A member 6)
- ACO2 (aconitase 2)
- AKIRIN2-AS1
- AKR1A1 (aldo-keto reductase family 1 member A1)
- ALDH18A1 (aldehyde dehydrogenase 18 family member A1)
- ALDH4A1 (aldehyde dehydrogenase 4 family member A1)
- ALPG (alkaline phosphatase, germ cell)
- AMPD2 (adenosine monophosphate deaminase 2)
- ANK1 (ankyrin 1)
- ARMC8 (armadillo repeat containing 8)
- ASAP2 (ArfGAP with SH3 domain, ankyrin repeat and PH domain 2)
- ASB1 (ankyrin repeat and SOCS box containing 1)
- ASGR2 (asialoglycoprotein receptor 2)
- ASPH (aspartate beta-hydroxylase)
- ATAD2 (ATPase family AAA domain containing 2)
- ATP5MJ (ATP synthase membrane subunit j)
- ATP6V0C (ATPase H+ transporting V0 subunit c)
- ATXN1 (ataxin 1)
- B9D2 (B9 domain containing 2)
- BIN1 (bridging integrator 1)
- BIRC3 (baculoviral IAP repeat containing 3)
- C1QA (complement C1q A chain)
- C1QB (complement C1q B chain)
- C2CD2 (C2 calcium dependent domain containing 2)
- CASP10 (caspase 10)
- CCL5 (C-C motif chemokine ligand 5)
- CCND2 (cyclin D2)
- CDC42EP4 (CDC42 effector protein 4)
- CHP2 (calcineurin like EF-hand protein 2)
- CIB2 (calcium and integrin binding family member 2)
- CLTA (clathrin light chain A)
- CNIH1 (cornichon family member 1)
- COL10A1 (collagen type X alpha 1 chain)
- COL4A3 (collagen type IV alpha 3 chain)
- COPS8 (COP9 signalosome subunit 8)
- CRIM1 (cysteine rich transmembrane BMP regulator 1)
- CTNNA1 (catenin alpha 1)
- CYP2D6 (cytochrome P450 family 2 subfamily D member 6 (gene/pseudogene))
- DAXX (death domain associated protein)
- DEFB1 (defensin beta 1)
- DPF2 (double PHD fingers 2)
- DTX2 (deltex E3 ubiquitin ligase 2)
- E2F1 (E2F transcription factor 1)
- ECPAS (Ecm29 proteasome adaptor and scaffold)
- EFCAB11 (EF-hand calcium binding domain 11)
- EGFR (epidermal growth factor receptor)
- EHD4 (EH domain containing 4)
- EHMT1 (euchromatic histone lysine methyltransferase 1)
- EIF1AX (eukaryotic translation initiation factor 1A X-linked)
- EIF2B3 (eukaryotic translation initiation factor 2B subunit gamma)
- ELOC (elongin C)
- ENOPH1 (enolase-phosphatase 1)
- ENSA (endosulfine alpha)
- EPAS1 (endothelial PAS domain protein 1)
- EPHA2 (EPH receptor A2)
- EPS8L1 (EPS8 signaling adaptor L1)
- FAM149B1 (family with sequence similarity 149 member B1)
- GABRR2 (gamma-aminobutyric acid type A receptor subunit rho2)
- GCAT (glycine C-acetyltransferase)
- GOSR1 (golgi SNAP receptor complex member 1)
- GPATCH3 (G-patch domain containing 3)
- GPRASP3 (G protein-coupled receptor associated sorting protein family member 3)
- GRIN1 (glutamate ionotropic receptor NMDA type subunit 1)
- GRN (granulin precursor)
- GTF2A1 (general transcription factor IIA subunit 1)
- H2BC8 (H2B clustered histone 8)
- HES1 (hes family bHLH transcription factor 1)
- HGF (hepatocyte growth factor)
- HMOX1 (heme oxygenase 1)
- HROB (homologous recombination factor with OB-fold)
- IPO9 (importin 9)
- ITGB5 (integrin subunit beta 5)
- KIAA0319L (KIAA0319 like)
- KRT4 (keratin 4)
- LSR (lipolysis stimulated lipoprotein receptor)
- MIA2 (MIA SH3 domain ER export factor 2)
- MYL9 (myosin light chain 9)
- MYO10 (myosin X)
- NENF (neudesin neurotrophic factor)
- NPAS2 (neuronal PAS domain protein 2)
- NR4A2 (nuclear receptor subfamily 4 group A member 2)
- OR2W1 (olfactory receptor family 2 subfamily W member 1)
- OXCT1 (3-oxoacid CoA-transferase 1)
- PRUNE1 (prune exopolyphosphatase 1)
- PSORS1C2 (psoriasis susceptibility 1 candidate 2)
- PTMA (prothymosin alpha)
- PUM2 (pumilio RNA binding family member 2)
- RPN1 (ribophorin I)
- SPDL1 (spindle apparatus coiled-coil protein 1)
- STAMBP (STAM binding protein)
- STUM (stum, mechanosensory transduction mediator homolog)
- SYNRG (synergin gamma)
- TAF6 (TATA-box binding protein associated factor 6)
- XPNPEP2 (X-prolyl aminopeptidase 2)
- YRDC (yrdC N6-threonylcarbamoyltransferase domain containing)
- ZNF783 (zinc finger protein 783)
- ZNF79 (zinc finger protein 79)
- ZNHIT2 (zinc finger HIT-type containing 2)
- ZNHIT3 (zinc finger HIT-type containing 3)
- ZNHIT6 (zinc finger HIT-type containing 6)
